Methocarbamol-1125 mg/kg in CMC-Rat-Liver-5d
Rattus norvegicus, Enrichr library DrugMatrix

Set type: genes differentially expressed in rat or human cells and tissues after a compound
Resource: https://ntp.niehs.nih.gov/drugmatrix/

Up-regulated or higher (329):
A2m, Aadac, Abca8a, Abcb11, Abcb6, Acaa2, Acad8, Acadl, Acadm, Acads, Acadvl, Acat1, Acly, Acp2, Acsl3, Acsl4, Acsm2, Actl6a, Adh1c, Adh7, Afg3l2, Ahcy, Aifm1, Akr1c14, Akr1d1,
Akr7a3, Akt2, Ammecr1l, Aox1, Apcs, Apoa1, Apoa5, Apoe, Arap1, Arf4, Arl8b, Asgr1, Asgr2, Tat, Atp5f1a, Atp5mc1, Avpr1a, Azgp1, Babam2, Bckdhb, Bltp1, Bmal1, Bri3, Bsg, C1galt1c1,
C1qa, Ca3, Calm2, Canx, Cbs, Ccl6, Cd14, Cdc50a, Cdh1, Cdo1, Cdv3l1, Cebpa, Cept1, Chka, Chmp5, Cldn3, Clec4f, Clk4, Cltc, Cmpk1, Cnppd1, Comt, Cops4, Cp, Cpb2,
Crem, Cstb, Cth, Ctsc, Cyb5a, Cycs, Cyp2c11, Cyp2c22, Cyp2c6, Cyp3a18, Cyp51, Cyp7a1, Ddc, Decr1, Dennd5a, Dhtkd1, Dio1, Dnaja2, Uox, Dpyd, Dram2, Ece1, Eif2s1, Eif4a1, Eif5,
Emc3, Enpep, Enpp2, Ephx1, Erlin1, Ethe1, Fabp7, Fads1, Fem1b, Fgf9, Fkbp1a, Fmc1, Fndc3a, Ftcd, Furin, Galnt11, Gamt, Gck, Gckr, Gclm, Gdi2, Ggh, Ghr, Gls2, Glyatl2,
Gnpnat1, Golga7, Grpel1, Gsta2, Gstm1, Gsta3, Gstt3, Hadh, Herpud1, Hhex, Hmgcr, Hnrnpk, Hnrnpm, Hprt1, Hrg, Hspb8, Htra1, Hypk, Irak1, Irf2bpl, Ivns1abp, Kansl1l, Kat2b, Khk, Pnp, Lamtor2,
Lcat, Ldha, Ldhal1, LOC120101643, LOC302085, LOC685548, Lrp1, Lrp11, Lsm5, Lurap1l, Macroh2a1, Maob, Mat1a, Mbl1, Mcee, Mdh2, Me1, Mpc1, Mrpl16, Mrpl53, Mrps30, Mrps33, Mtarc2, Myh9, Ndufa5,
Ndufb8, Nedd4l, Nek7, Cbfb, Nipsnap1, Nipsnap3a, Nit2, Npc2, Npm1, Nqo1, Nsdhl, Nudt4, Orm1, Otc, P4hb, Pbld1, Pcca, Pccb, Pck1, Pcyt2, Pdcd6ip, Pef1, Pemt, Pfdn1, Pfdn5,
Pgrmc1, Phb2, Pigr, Pisd, Plg, Pmpca, Pnpt1, Polr2g, Pon1, Ppa1, Ppm1a, Ppm1b, Ppp1cb, Prdx1, Prdx4, Prodh2, Psma4, Psma5, Psmb3, Psmb7, Psmb9, Psme1, Psme2, Ptcd3, Rab11a,
Rack1, Rbbp7, Rbis, Rbm39, Rbp1, Rdh16, Retreg1, RGD1564906, RGD1565157, RGD1565889, Rnasek, Rnf128, Rnf139, Rpl10, Rpl10a, Rpl39, Rps15, Rps17, Rps19, Rps20, Rps6, Rpsa, Samm50, Sc5d, Scp2,
Sds, Sec11a, Sec22b, Sec23b, Selenof, Selenow, Sephs1, Serp1, Serpina10, Serpina11, Serpina3m, Serpina3n, Shmt2, Slc10a1, Slc16a1, Slc22a1, Slc37a4, Slc38a2, Smim14, Snrpb, Sod1, Sod2, Spag9, Spcs3, Spp2,
Srsf11, Stradb, Stt3b, Sub1, Sult1e1, Tbca, Tbce, Tent2, Tfam, Tgfbr1, Tgoln2, Timm10, Timm13, Timm23, Tm9sf2, Tmed2, Tmed7, Tmed9, Tmem14c, Tmem176a, Tmem205, Tmem223, Tmem256, Tor1aip1, Tpm4,
Tpt1, Trappc13, Tsku, Tspan12, Tst, Ttn, Txn1, Txndc15, Uba2, Ube2b, Ugdh, UGT1A6, Ugt2b15, Uqcrc2, Use1, Uso1, Vdac2, Vps25, Vps29, Wapl, Wdr11, Yipf1, Yipf5, Ywhah, Zfand6,
Zfp189, Zfp354a, Zfp36

Down-regulated or lower (271):
Aadat, Abcc6, Abhd2, Acox2, Acsl1, Acss2, Adora3, Agt, Alb, Aldh3a2, Aldh6a1, Amfr, Ang, Apoc1, Arg1, Asic3, Atf3, Atp5mc3, Atp5po, Atp6ap2, Baat, Bach1, Bag3, Banf1, Btg2,
C13h1orf115, C17h6orf62-ps1, C1qb, C3, C4bpb, C9, Capn15, Cavin3, Cc2d1b, Cd302, Cdc42, Ces1c, Cfi, Chst10, Churc1, Cideb, Cisd3, Clcn1, Clp1, Clta, Clu, Cmbl, Copz1, Creg1, Cxcl12,
Cxxc5, Cyp1a2, Cyp2a2, Cyp2e1, Cyp3a23-3a1, Cyp3a9, Cyp4f6, Dapk1, Dcxr, Ddx24, Ddx6, Desi2, Dgat2, Dhrs3, Dmgdh, Dnpep, Dpys, Dus1l, Dynll2, Dynlt3, Ebp, Echdc2, Eci3, Eef1b2, Eef1g,
Eif2s2, Eif4g2, Esd, Etfb, Exosc4, F10, Faap24, Fabp1, Fbxo9, Fcna, Fetub, Fgb, Fth1, G0s2, G6pc1, Gabarap, Gadd45a, Galnt2, Gc, Gda, Ghdc, Gk, Glod5, Glul, Gnmt,
Gpat4, Gpn1, Grhpr, Guk1, Gys2, Hal, Hao2, Hbs1l, Hibadh, Hmga2, Hmgn1, Hsd17b6, HSD3B, Hspa5, Hspa8, Ibsp, Id2, Inhbe, Inmt, Insig2, Isca2, Itih3, Itih4, Jagn1, Jun,
Kcna2, Kdelr1, Kmt2b, Kynu, Lamp1, Laptm4b, Larp4b, Lipc, Lman1, LOC120102456, Lypla2, Macrod1, Mag, Manf, Map2k5, Marchf6, Med1, Mgat3, Mgst1, Micos10, Mmp2, Mrfap1, Mrpl11, Mrpl27, Mrpl28,
Mrpl30, Mrpl42, Mrpl43, Mrps16, Mrps23, Mrps24, Mrps35, Mrps5, Msl2, Msrb1, Mst1, Napa, Ndufa3, Ndufaf8, Ndufb5, Ndufb7, Ndufs7, Nfe2l2, Nit1, Nlgn2, Nme3, Nop10, Nptxr, Nrep, Oaf,
Osbpl9, Osgin1, Pabir1, Pacc1, Pah, Papss2, Parp16, Pdia3, Pecr, Perp, Pgam1, Pgap6, Pgk1, Phlda3, Pklr, Plpp3, Pmvk, Popdc2, Prelid1, Prph, Psma6, Psmb10, Psmb4, Psmc1, Psmd4,
Psmg1, Pts, Pttg1ip, Pxmp2, Pyroxd2, Rad23b, Rarres2, Rcbtb2, Rcl1, RGD1561181, Rhot1, Rnase4, Rnf130, Rpl29, Rpl32, Rpl6, Rps11, Rps8, RT1-Da, Sars1, Sdhb, Sec23a, Secisbp2l, Selenop, Serf2,
Serpina3c, Serpind1, Serping1, Serpini2, Sert1, Slc19a2, Slc22a7, Slc25a10, Slc25a30, Slc34a2, Slpi, Smagp, Snw1, Son, Sparc, Srd5a1, Srrm2, Ssna1, St3gal6, Stac3, Stard10, Stmp1, Sts, Sult1a1, SULT1C1,
Sult2a1, Sumo3, Swi5, Tacr1, Taldo1, Tars1, Timm8a1, Tmbim6, Tmem147, Tmem183a, Tmem97, Tnf, Tsc22d1, Tspan31, Ugp2, Uqcrh, Urah, Vps51, Wfdc2, Xpo7, Zfp36l1
